Gene list: Fructus Chebulae Water Group GSE164323 1
Species: Mus musculus
Database: Enrichr library RNAseq Automatic GEO Signatures Mouse
Study: GSE164323
Set type: genes differentially expressed between conditions of a GEO RNA-seq study

Up-regulated or higher (250):
Csrnp1, Nfix, Serpina11, Stat1, Ext1, Inhbb, Gm18537, Rfc3, Socs3, Cyp2c67, Gm9531, Srd5a1, Svil, Gm5564, Pdgfb, Aars1, Siglece, Lilrb4a, Eif2ak2, Gadd45g, Enpp3, C8b, Wdr6, Ccdc171, Irf7,
Hsd3b7, Zfp532, Atxn1, Steap3, Gclc, Mov10, Farp1, Samhd1, Clec4a1, Sort1, Lcp1, Pdilt, Eepd1, Hap1, Gcnt4, Tbcel, Ces3a, Akr1c6, Pdia6, Arhgap44, Serpina5, Creb3l2, Irf5, Ccr3, Ugt2b36,
Col27a1, Sdf2l1, Vtcn1, Lyn, Rnf152, Foxq1, Egfr, Bcl7c, Clec4f, Syne1, Gm8752, Bmf, Cd68, Edem3, Klhdc7a, Mfsd6, Sfr1, Axl, Tff3, Lgals3bp, Shroom3, Adh4, Map3k20, Magi1, Cyp2c68,
Fgfr2, Dhx36, Ugt2b5, Treml6, Igtp, Frmd8, Cyp2c70, Irgm2, Slc6a6, Usp18, Nars1, Mup20, Hpx, CAAA01147332.1, Nlrc5, Mcm6, C1qb, Frrs1, Mars1, Irgm1, Pdia3, Rgs2, Lasp1, Xbp1, Hectd2,
Ctss, Asap3, Nudt7, Vasn, Prok1, Slc15a3, Serpina3l-ps, Lars1, Ces3b, Csf2rb2, Slc38a6, Abca8b, Rpn1, Bmyc, Itm2c, Ugt2b35, Ptgds, Rbbp4, Lonp2, Epb41l1, Adar, Rnpep, GM9864, Gpr65, Mup12,
Islr, Gclm, Apol9a, Ier2, Gm5111, Serpina3m, Mug1, Elf5, Gm17971, Kynu, Smurf1, Lsm7, Mup9, GM10040, Amd1, Atp8b1, Mup1, Serpina3k, Bcl6, Epsti1, Pllp, Cdk6, Ugt1a6a, Slc33a1, Parp12,
Sipa1l3, Plxna2, Hsd3b5, Scai, Gm18635, Cdhr5, Serpina1a, Uggt1, Oas1c, Gemin4, Parp14, Ifi47, Hdhd3, Gsap, Trim12c, Rtp4, St7l, Mup13, Rasd1, Hdac1-ps, Sh3rf1, Plcxd2, Tmem141, Spry4, Zfp385a,
Smc5, Gm12250, Nat8f1, Hsd17b2, Serpina9, Trim34b, Dhx32, Tcaim, Slfn1, Hpgd, Gramd1c, BC029214, Mpeg1, Serpina1c, Rnf213, Aox3, Zfp618, Cyp7b1, Rigi, Gm19211, Cd5l, Niban1, C8a, Cp, Cdh1,
C1qc, Sppl2a, Pter, Oasl1, Ldlrad4, Abcb11, Oas1b, Shank2, Trip4, Gm4875, Slc22a30, Cyth4, Ly86, Gm8893, C1qa, Iigp1, Hsd3b2, Nr1d1, Apol9b, Nr3c2, Slc30a10, Adamts7, Grem2, Serpina3c, Klhl33,
Yars1, Ccdc162, Serpina4-ps1, Ehbp1, Zfp36, Gm12400, Nmi, Septin9, Rtn4rl1, Gm20605, Bbx, Tmem268, Ugt2a3, Calr, Tcf7l2, Glns-ps1, Necab1, Nectin3, Ptprk, Ero1b, Gm14442, Ugt1a6b, Tfrc, Rsph3b, Evi2a

Down-regulated or lower (250):
Gstm6, Slc38a4, Snhg16, Prxl2a, Lmo7, Gm5617, Cyp2b10, Fbxo31, Kdsr, Acot4, Zfyve1, mt-Nd1, Tgoln1, Gm9978, St3gal5, Ehhadh, Mat1a, Adra2a, Ppp2r2d, Epop, Ak3, Fdps, Corin, Aass, Klc4,
Phf19, Trpv1, Hba-a1, Abcc4, Birc5, Ces1d, Acss2, Mt1, Prr11, Nsun7, Chrna2, Tm7sf2, Garin5a, Gas6, Tfb2m, Slc41a3, Asl, Eci1, Prss36, Desi2, Tecr, Sult1a1, Hsd17b10, Cmbl, Scd1,
Nup62, Lamb2, As3mt, Nfil3, Gm15812, Acacb, Tlcd1, Tnfaip8l1, Pcsk4, Pnpla2, Sds, Itga4, Mrpl15, Acot3, Cyp46a1, Il17rb, Slc47a1, Dlec1, Abcb1b, Sft2d1rt, Gm42814, Slc25a34, Plin5, Gm4767, Hbb-bs,
Fmo2, Tns1, Sphk2, Syce2, Ptp4a1, Cstb, Mtarc1, Fads1, Sec61bl, Gstt1, Por, Klk1b4, Etfrf1, Pear1, Nnmt, Crat, Rdh16, Mrpl42, 2010003K11Rik, Dntt, Nfkbil1, Kxd1, Elovl6, Mplkipl1, Mpv17l,
Upp2, Lgals1, Tmem220, Smoc1, G0s2, Lonrf3, Gcat, Ugt1a5, Atp5if1, Clstn2, Chrnb2, BC021614, Fcgr2b, Srrm4, Gdf15, Hpd, Apoa5, Kyat3, Csnk1g3, Ebp, Cers6, Abcb6, Slc22a3, Ces2e, Nt5e,
Acot2, Aldob, Eif4a3l1, Mgst3, Gm5424, Gm7331, Tmem37, Arl4a, Adck2, Fbp1, Nqo2, Map3k6, Idh2, Mknk2, Retsat, Tmem97, Tm6sf2, Pmm1, Nrg4, mt-Co2, Net1, Wnt9b, A930004D18Rik, Acot7, Hba-a2,
Dhrs7, Gstt3, Fam53b, Rorc, Dbi, Dop1b, Acot1, RP23-41B18.5, Fat4, Lrp6, Iah1, Atp6v0d2, Col11a2, Gnmt, Rhbdd2, Slc22a29, Hyal2, Cyp39a1, Tstd1, Colgalt2, Cyp2a4, Synpo, Pdk4, Sema6a, Litaf,
Mcrip2, Gm28042, Got1, Crcp, Tor1b, Ptges2, Slc22a27, Aqp8, S100a13, Ighm, Zfr2, Tango2, Foxm1, Tox, Baiap2l1, Slc16a11, Ctcfl, Psmd9, Chrna4, Vps37b, Tmem120a, Pdk1, Brap, Flt3l, Pctp,
Ppp1r3b, Ivns1abp, Tbx3, Gata6, Cyp4a14, Cyb5r3, Piezo2, Aldh3a2, Hspb8, Abhd17a, Pmvk, Slc16a5, Ap4b1, Slc22a5, Elmod3, Grik5, Mecom, Gm12222, Slc45a3, Sfxn1, Slc19a2, Cntrl, Oat, Mt2, Msh5,
Mycl, Acaa1b, Shld1, Sult1d1, Pltp, Ahctf1, Rcan2, Ttc38, Twnk, Cox7a1, Myom1, Aspa, Mnmip1, Slc16a10, Lhpp, Cyp4a10, Lzts2, Rab30, Mfsd2a, Grpel2, Vwf, Bnip3, Nmrk1, Tuba8, Ropn1l
